Organism: Homo sapiens
Source: Enrichr library LINCS L1000 Chem Pert
Set type: genes differentially expressed after treatment with a drug or compound
Resource: https://clue.io/

Up-regulated or higher (66):
ALDH4A1, ANXA2P1, ANXA2P2, ARID4B, ATP6V1E1, BICD1, BIRC5, BMP10, BRD3OS, BTF3P11, CCND1, CD44, CD53, CD55, CHAC1, CLIP1, COIL, CYP51A1, DCAF11, DICER1, DMWD, ENTPD6, FZD9, GPHN, HAX1,
IDH3B, IFT122, IGF1R, IGFALS, IGFBP1, INTS9, IQGAP1, ISL1, ITCH, KLHL11, KLK8, LLPH, LOC1720, LONP2, LRFN4, LRPAP1, MAP2K2, MARS1, MPP3, NCR1, NPEPL1, NPR2, PATJ, PCNA, PDGFRA,
PIP4K2C, PKLR, POLR2B, RASGRP2, REEP4, RPA3, TNFAIP8, UBR7, ZSCAN18, ZSCAN2, ZSCAN5A, ZSWIM1, ZWILCH, ZWINT, ZXDB, ZXDC

Down-regulated or lower (25):
ARID1A, ARL4C, BCAT1, BMP2K, BNIP3, CCL5, CDV3, CELA2B, CIB2, DDX3X, EHMT1, EIF4B, FOXJ3, GAR1, GATA3, HES1, HPRT1, POLE2, POLR1HASP, RETREG2, SLC22A1, ZNF839, ZNF84, ZNHIT1, ZPBP

Gene set: CPC005 A549 24H-mdl 73005ef hydrochloride-10.0
